Gene list: Mebendazole_A-427
Species: Homo sapiens
Database: Harmonizome dataset Tahoe Therapeutics Tahoe 100M Perturbation Atlas
Description: Mebendazole perturbation in A-427 cell line (Tahoe Therapeutics)
Set type: drug perturbation
Association: gene-drug perturbation associations by differential expression of gene following drug perturbation
Measurement: gene expression by RNA-seq

Increased expression (100):
ACTG1 AREG PTMA TMSB10 EEF2 MKI67 CALR CUBN CCN2 HSPA8 NPM1 FTH1 TPT1 TM4SF1 RPS3 RPL7A RPL23 RPL37A RPL35A NCAPD2 RRM2 RPL19 RPS27A EIF3A HNRNPA2B1
DDX5 MACF1 MYL6 TAF15 HNRNPH1 RPL9 DNAJC5 RPL38 EIF4B UAP1 RPL13A RPS29 MARCHF4 EHBP1L1 RPL4 ANKRD12 RPL26 RPL3 SRRM2 TFPI ASPH EZR AKAP12 SERPINB2 EIF4H
NFE2L1 NACA PRDX1 PDCD5 FGFR1 FLNA RPL37 DDX39B CACYBP CAVIN1 MAGEA4 FUS EEF1G RPS19 SPAG5 RPS17 THRAP3 YBX1 HNRNPUL2 MYL12A DDX23 SUPT5H DRAP1 NME2 YBX3
MYH9 MAPRE1 MTCL1 STIP1 BIRC3 RPS23 EIF5B EIF2S2 CEP250 CHD4 EEF1A1 CMIP BRD8 PPP1R15A HLA-B CRIM1 RPS7 RPL31 ZC3H13 DNAJA1 RPLP1 DENND5A SF3A1 PITPNC1 HNRNPA3

Decreased expression (100):
GAPDH, SEMA3A, MMP12, PHLDA1, PABPC1, ROBO2, NLGN1, SLC2A3, USP34, ERO1A, PFN1, VIM, VMP1, TENM3, DST, JMJD1C, XPO1, STARD4, SCD, BIRC6, DKK1, NF1, TMEM123, IMMP2L, TUBA1B,
PDE4D, LRBA, PCBP2, HSP90AB1, HSPD1, TBC1D5, CARD16, MDM2, ZNF292, RPLP0, IL6ST, HMGA1, FNDC3B, CXADR, TPI1, MGAT4C, SLC38A2, MED13L, YAP1, REV3L, ZNF207, NAP1L1, TXNRD1, NUCKS1, EPHA6,
RTN3, ZBTB20, MBNL1, IGF2BP3, CELF2, ERBB4, FXR1, LRPPRC, CDK6, RAD51B, SYT1, ADGRG6, ERBIN, LRRTM4, DHX36, ZSWIM6, NFAT5, PCNP, H1-0, ARL15, HSPB1, RBPJ, PDK4, SETD5, TBL1XR1,
NEK7, P4HA1, KLHL24, SMCHD1, DTNA, TAS2R14, DDIT3, NEBL, PUM2, NKTR, ELP4, TAX1BP1, TFG, TAF1D, USP14, PICALM, CAMKMT, PDIA6, KMT2E, BCAS3, CCND1, PTGES3, PIK3CA, SKIL, AFF4
